CPC011 VCAP 6H-capsaicin-10.0
Homo sapiens, Enrichr library LINCS L1000 Chem Pert

Set type: genes differentially expressed after treatment with a drug or compound
Resource: https://clue.io/

Up-regulated or higher (18):
AGK, ALDH3B1, AMDHD2, ANKRA2, ASAP2, ATP11B, ATP2A3, CDKN2A, DICER1, GPR161, HLA-DRA, IFT81, NOX4, OXA1L, PAK6, SORBS3, TRAPPC6A, ZNF586

Down-regulated or lower (30):
- AAK1 (AP2 associated kinase 1)
- AKT1 (AKT serine/threonine kinase 1)
- AMZ2 (archaelysin family metallopeptidase 2)
- APOBEC3A (apolipoprotein B mRNA editing enzyme catalytic subunit 3A)
- ATG13 (autophagy related 13)
- CARD8 (caspase recruitment domain family member 8)
- CDKN2D (cyclin dependent kinase inhibitor 2D)
- CHRNA2 (cholinergic receptor nicotinic alpha 2 subunit)
- DTNB (dystrobrevin beta)
- FEZ2 (fasciculation and elongation protein zeta 2)
- GNAI3 (G protein subunit alpha i3)
- GPX1 (glutathione peroxidase 1)
- HTR3A (5-hydroxytryptamine receptor 3A)
- IFRD1 (interferon related developmental regulator 1)
- KCND3 (potassium voltage-gated channel subfamily D member 3)
- MAN2B1 (mannosidase alpha class 2B member 1)
- METTL4 (methyltransferase 4, N6-adenosine)
- NALF2 (NALCN channel auxiliary factor 2)
- NOC2L (NOC2 like nucleolar associated transcriptional repressor)
- NR4A3 (nuclear receptor subfamily 4 group A member 3)
- PLCB3 (phospholipase C beta 3)
- PLEKHH3 (pleckstrin homology, MyTH4 and FERM domain containing H3)
- PPP1CA (protein phosphatase 1 catalytic subunit alpha)
- PSMG1 (proteasome assembly chaperone 1)
- PTPRO (protein tyrosine phosphatase receptor type O)
- RPAP1 (RNA polymerase II associated protein 1)
- SMNDC1 (survival motor neuron domain containing 1)
- SPINK2 (serine peptidase inhibitor Kazal type 2)
- WASHC3 (WASH complex subunit 3)
- ZNF148 (zinc finger protein 148)
